Gene list: Immunophenotyping Outcomes Pdx-Derived Tnbc GSE100669 1
Species: Homo sapiens
Database: Enrichr library RNAseq Automatic GEO Signatures Human
Study: GSE100669
Set type: genes differentially expressed between conditions of a GEO RNA-seq study

Up-regulated or higher (250):
COL5A1, CDC6, RMI2, RANBP1, KIF11, IQGAP3, DEPDC1, APOBEC3B, NME2, ACOT7, NCAPG, PAICS, TUBA1C, COL1A2, BRI3BP, CKAP2L, NEK2, MCM2, PSMG3, TOMM40, TOP2A, CCNB2, CD320, KIFC1, RPS2,
HNRNPAB, HSPE1, CTD-2313D3.1, RPLP2, SLC16A1, MT-CO3, RACGAP1, NDC80, CXCL12, ANP32E, ALYREF, PLK1, ACTBP2, ACTBP11, ACAT2, RAP1BP1, AURKA, AHCY, CSPG5, GAL, SIGMAR1, E2F8, MTFP1, GADD45GIP1, CDC7,
CENPN, PKMYT1, NRM, MCM10, HMGB2, CXCR4, CDCA3, COL4A1, INA, PRC1, HPRT1, CDKN2C, ANLN, COX5BP1, DTL, SKA3, UBBP4, CLN6, CDCA2, SPC24, COL1A1, EIF5A, RP11-92C4.4, ORC1, CKS2,
POC1A, RNASEH2A, DCTPP1, RAD51AP1, PPIL1, GTSE1, TACC3, DDX39A, MELK, TROAP, RPLP1, RRM1, CDT1, FANCI, COX8A, IGFBP2, GJA1, PHB1, NUSAP1, RP11-804H8.5, RPL10L, CENPE, FBXO5, PTTG1, DNAJC9,
RAN, ELOVL2, PLP1, CCNB1, ELOVL5, HMBS, GMNN, RP11-388B24.4, RCC1, TRIP13, JPT1, KIF18A, CDK1, HJURP, ADAMTS18, EIF4EBP1, PSAT1, MYBL2, KIF14, CDC20, POGLUT3, NEURL1B, MAD2L1, RUMY4, CRABP1,
RP11-829H16.2, ADD2, AC004556.1, SFRP2, EXO1, HLA-B, POTEKP, CCNA2, TMPO, ASF1B, BUB1, ASPM, MCM6, PRMT1, RPL4P4, CHEK1, CENPF, TCF19, KPNA2, TPX2, RPS21, TUBB, TTK, CHCHD2, POSTN,
AURKB, KIF2C, H2AX, DHFR, KIF15, ECT2, SPAG5, FADS2, C19orf48P, FBLN1, RP11-44N17.1, TKT, CEP55, RAD51, IMPA2, GINS2, PLBD1, E2F1, RPL28, LA16C-3G11.7, NCAPH, DNPH1, AP2S1, RP11-229A12.2, RP11-313E4.1,
RUMY1, GGCT, GALNT14, KIF23, MTFR2, MT-CYB, MCM4, MYL9, CDCA7, BIRC5, CDCA4, UHRF1, E2F7, SPC25, ZNF367, ZWINT, LSM4, RRM2, HMMR, MCM3, UBE2C, AC004920.2, PBK, IGFBP4, TK1,
COCH, CAP1P2, FEN1, MKI67, ROMO1, TUBA1B, TYMS, CENPM, DLGAP5, CDCA5, RUMY2, PIMREG, MMP16, UBE2T, CDCA8, KIF4A, SACK1D, CENPA, DIAPH3, MT-CO2, CENPU, FAU, PRIM1, ARHGAP11A, NUF2,
FOXM1, PCNA, BUB1B, NT5DC2, KIF18B, NME1, DDIAS, UBE2S, UCHL1, ODC1, SNRPF, RPL7AP38, ALDOAP2, PRR11, RPS3AP22, LMNB1, CDC25A, GAPDHP51, CDKN3, MIA, KIF20A, SAE1, CDC45, H2AZ1, BOLA2B

Down-regulated or lower (250):
AASS, ABCA1, AC006486.9, AC024560.3, AC026348.1, ACAD11, AF011889.5, AHSA2P, AKAP9, AL135791.1, AL513122.1, ALS2CL, AMY2B, ANGPT1, ANKRD36, ANKRD36C, AP000347.2, AP000769.1, APBB3, ARHGEF10, ATG2B, ATXN1, ATXN3, AZGP1, AZGP1P1,
B4GALNT2, BIVM-ERCC5, BLTP1, BMS1P1, BRD10, BRWD1, BTAF1, C2, C2orf72, CA5B, CALCOCO1, CALCRL, CAPN3, CAPRIN2, CATSPERG, CCDC14, CCDC144BP, CCDC50, CCL28, CCNL1, CCNL2, CFAP44, CFAP69, CFAP70, CFB,
CFLAR, CHD2, CHD6, CLEC18A, CLK1, CMYA5, COL25A1, COL28A1, CPEB4, CPLANE1, CRIPAK, CRYBG3, CSAD, CTD-2192J16.17, DDX17, DENND1B, DGKH, DIP2A, DNAH1, DNHD1, DOCK5, ECHDC2, EFHC1, ELK4, ERN1,
ETV6, EZH1, FAM221A, FBXO32, FGD4, FMO2, FNBP4, GABBR1, GALNT4, GK5, GLP1R, GOLGA6L5P, GOLGA8A, GOLGA8B, GPATCH2L, GSAP, GSDMB, GTF2IP20, HELZ, HERC2P2, HERC2P9, HIPK2, HLA-DQA1, ICA1, IKBKB,
IL11RA, INO80D, INSR, INTS3, INTU, ITGA10, JMJD7-PLA2G4B, KCNB1, KCNC4, KHDC4, KIAA1217, KIAA1671, KLF4, KLHL24, KMT2C, L3MBTL1, LDLRAD4, LHX4, LPIN1, LPIN3, MDM4, MERTK, MLPH, MNMIP1, MON2,
MTMR10, MUC20, MYSM1, NBEA, NBPF10, NEIL1, NFAT5, NFKBIZ, NKTR, NPEPPS, NPHP3, NPIPB4, NSUN5P1, OGT, PATJ, PAXBP1, PCGF3, PHC3, PHKA2, PLA2R1, PLAG1, PLEKHM1P1, PLIN5, PNPLA7, POLR1HASP,
PPM1L, PPP1R12B, PPP1R9A, PTAR1, PTCH1, PTPRU, PYROXD2, RANBP10, RASAL2, RASD2, RBM5, RCOR3, RGL3, RHOU, RICTOR, RNF152, RNF207, RNF213, RNF217, RNF39, RNPC3, RP11-1023L17.1, RP11-124L9.2, RP11-274B21.1, RP11-345P4.6,
RP11-419C5.2, RP11-488L18.4, RP11-927P21.5, RP13-104F24.1, RP5-875O13.7, RSRP1, SAT1, SCART1, SH3BP2, SH3RF2, SIRAL2, SLC15A1, SLC25A36, SLC25A37, SLC30A4, SLC4A7, SLITRK6, SMG1, SMG1P3, SPEF2, SRGAP3, STAG3, STAG3L5P, STAT2, STK36,
SUSD6, TBC1D3L, TBC1D8, THSD4, TMEM213, TNFSF10, TNFSF15, TNRC6A, TNRC6B, TP53INP1, TPCN1, TRIM52, TRIM66, TRPS1, TSC1, TSPOAP1, TTBK2, TTLL3, USP54, VPS13A, VPS13B, VPS13D, WASH5P, WDFY2, WDR19,
WDR27, WSB1, XRN1, YPEL2, ZBED6, ZBTB20, ZBTB37, ZKSCAN1, ZNF117, ZNF224, ZNF266, ZNF292, ZNF33A, ZNF439, ZNF514, ZNF528, ZNF558, ZNF587, ZNF605, ZNF621, ZNF814, ZNF83, ZNF841, ZNF862, ZNF891
